# CPC014 PC3 24H-BRD-K91701654-10.0

Organism: Homo sapiens
Source: Enrichr library LINCS L1000 Chem Pert
Set type: genes differentially expressed after treatment with a drug or compound
Resource: https://clue.io/

Up-regulated or higher (90):
- ADAMTS8 (ADAM metallopeptidase with thrombospondin type 1 motif 8)
- ADCY2 (adenylate cyclase 2)
- ANK1 (ankyrin 1)
- APOBEC3A (apolipoprotein B mRNA editing enzyme catalytic subunit 3A)
- ARHGAP19 (Rho GTPase activating protein 19)
- ATOSB (atos homolog B)
- ATP5F1D (ATP synthase F1 subunit delta)
- ATXN10 (ataxin 10)
- BEX4 (brain expressed X-linked 4)
- BRD3OS (BRD3 opposite strand)
- CALU (calumenin)
- CCND2 (cyclin D2)
- CEP104 (centrosomal protein 104)
- COCH (cochlin)
- COX7C (cytochrome c oxidase subunit 7C)
- CPA2 (carboxypeptidase A2)
- CYP51A1 (cytochrome P450 family 51 subfamily A member 1)
- DCAF11 (DDB1 and CUL4 associated factor 11)
- DMWD (DM1 locus, WD repeat containing)
- DPYSL4 (dihydropyrimidinase like 4)
- EPS15 (epidermal growth factor receptor pathway substrate 15)
- FAM234B (family with sequence similarity 234 member B)
- GOLGA1 (golgin A1)
- GPC4 (glypican 4)
- GSAP (gamma-secretase activating protein)
- HDGFL3 (HDGF like 3)
- HSP90B1 (heat shock protein 90 beta family member 1)
- HUNK (hormonally up-regulated Neu-associated kinase)
- HUS1 (HUS1 checkpoint clamp component)
- IFNA10 (interferon alpha 10)
- IGF1R (insulin like growth factor 1 receptor)
- IKZF1 (IKAROS family zinc finger 1)
- IL17RC (interleukin 17 receptor C)
- INF2 (inverted formin 2)
- IQGAP1 (IQ motif containing GTPase activating protein 1)
- ITIH4 (inter-alpha-trypsin inhibitor heavy chain 4)
- KDM3A (lysine demethylase 3A)
- KDM4A (lysine demethylase 4A)
- KLHL22 (kelch like family member 22)
- LHFPL6 (LHFPL tetraspan subfamily member 6)
- LIG3 (DNA ligase 3)
- LMF2 (lipase maturation factor 2)
- LMO4 (LIM domain only 4)
- LOX (lysyl oxidase)
- LY75 (lymphocyte antigen 75)
- MELK (maternal embryonic leucine zipper kinase)
- MIS18A (MIS18 kinetochore protein A)
- NEU2 (neuraminidase 2)
- NOX4 (NADPH oxidase 4)
- NPHS1 (NPHS1 adhesion molecule, nephrin)
- NPY (neuropeptide Y)
- NR2F6 (nuclear receptor subfamily 2 group F member 6)
- NR3C1 (nuclear receptor subfamily 3 group C member 1)
- NR4A2 (nuclear receptor subfamily 4 group A member 2)
- NRP1 (neuropilin 1)
- NRXN2 (neurexin 2)
- OPTN (optineurin)
- OTOF (otoferlin)
- PAGR1 (PAXIP1 associated glutamate rich protein 1)
- PATJ (PATJ crumbs cell polarity complex component)
- PAX8 (paired box 8)
- PIP (prolactin induced protein)
- PIP4K2A (phosphatidylinositol-5-phosphate 4-kinase type 2 alpha)
- PLCE1 (phospholipase C epsilon 1)
- PMS2P1 (PMS1 homolog 2, mismatch repair system component pseudogene 1)
- POU3F2 (POU class 3 homeobox 2)
- PPP6R1 (protein phosphatase 6 regulatory subunit 1)
- PRDM4 (PR/SET domain 4)
- PRPH (peripherin)
- PTMA (prothymosin alpha)
- PTPRC (protein tyrosine phosphatase receptor type C)
- QKI (QKI, KH domain containing RNA binding)
- RAB2A (RAB2A, member RAS oncogene family)
- RAB3GAP1 (RAB3 GTPase activating protein catalytic subunit 1)
- RAD51C (RAD51 paralog C)
- RPL3 (ribosomal protein L3)
- RTN3 (reticulon 3)
- SHTN1 (shootin 1)
- SYNE2 (spectrin repeat containing nuclear envelope protein 2)
- SYTL2 (synaptotagmin like 2)
- TAPBPL (TAP binding protein like)
- TBC1D1 (TBC1 domain family member 1)
- TDRD3 (tudor domain containing 3)
- TM4SF1 (transmembrane 4 L six family member 1)
- TNFAIP8 (TNF alpha induced protein 8)
- UBAP2L (ubiquitin associated protein 2 like)
- WFDC8 (WAP four-disulfide core domain 8)
- WNT7A (Wnt family member 7A)
- WSB1 (WD repeat and SOCS box containing 1)
- ZWILCH (zwilch kinetochore protein)

Down-regulated or lower (89):
OXSM, PLXND1, DSG2, GABRA4, ADGRB3, LYRM1, AFM, OTUB1, B3GALT1, ACTB, NRAS, FGF18, DNM1, EED, BMP7, SKIC2, CD84, CCT8L2, CCZ1, HLF, CARMIL1, HEBP1, EMP1, CADM4, ABCC3,
PPIG, CRHR1, C1orf159, DNAJC4, ALPK3, HLTF, ARG2, BATF, CACNB1, OXCT1, CPNE3, C6orf62, DNASE1L1, CDK7, C3, AP1M2, STAT5B, HEMK1, HNRNPH2, DIAPH1, NUP214, RFC2, GFI1B, GJA4, C2CD2,
FBP2, COG7, GNPDA1, CD8B, GYPA, CEP83, ESS2, IPO13, IL4R, PSME2, DEGS1, BABAM2, TFDP1, SPAG7, CA4, ZNF451, PUM2, CD86, HIKESHI, CSH1, METRN, CLBA1, VAPB, CCL5, ARF4,
CHD9, DNAJA3, LINC00574, EML3, GFPT1, GABRG2, CIAO3, NUP93, AURKA, HROB, SQOR, ETS2, PRR7, HDAC6
